Topotecan (hydrochloride)_J82
Homo sapiens, Harmonizome dataset Tahoe Therapeutics Tahoe 100M Perturbation Atlas

Topotecan (hydrochloride) perturbation in J82 cell line (Tahoe Therapeutics)

Set type: drug perturbation
Association: gene-drug perturbation associations by differential expression of gene following drug perturbation
Measurement: gene expression by RNA-seq

Increased expression (100):
- FTH1 (ferritin heavy chain 1)
- ADM (adrenomedullin)
- MT2A (metallothionein 2A)
- ZNF841 (zinc finger protein 841)
- HLA-B (major histocompatibility complex, class I, B)
- CALR (calreticulin)
- CCNL1 (cyclin L1)
- AKAP12 (A-kinase anchoring protein 12)
- TMSB4X (thymosin beta 4 X-linked)
- NDRG1 (N-myc downstream regulated 1)
- VEGFA (vascular endothelial growth factor A)
- UGCG (UDP-glucose ceramide glucosyltransferase)
- HLA-C (major histocompatibility complex, class I, C)
- BHLHE40 (basic helix-loop-helix family member e40)
- SDC4 (syndecan 4)
- ABTB2 (ankyrin repeat and BTB domain containing 2)
- MYH9 (myosin heavy chain 9)
- SMAD3 (SMAD family member 3)
- FOSL1 (FOS like 1, AP-1 transcription factor subunit)
- DDX39B (DExD-box helicase 39B)
- ATP13A3 (ATPase 13A3)
- PPP1R15A (protein phosphatase 1 regulatory subunit 15A)
- PODXL (podocalyxin like)
- FLNB (filamin B)
- RND3 (Rho family GTPase 3)
- DTNA (dystrobrevin alpha)
- B2M (beta-2-microglobulin)
- SRRM2 (serine/arginine repetitive matrix 2)
- RPL7A (ribosomal protein L7a)
- POLR2A (RNA polymerase II subunit A)
- NCOR2 (nuclear receptor corepressor 2)
- HLA-A (major histocompatibility complex, class I, A)
- NAV2 (neuron navigator 2)
- PLEC (plectin)
- PALM2AKAP2 (PALM2 and AKAP2 fusion)
- NAMPT (nicotinamide phosphoribosyltransferase)
- EEF2 (eukaryotic translation elongation factor 2)
- FLNA (filamin A)
- WSB1 (WD repeat and SOCS box containing 1)
- RPL35A (ribosomal protein L35a)
- P4HB (prolyl 4-hydroxylase subunit beta)
- TNFAIP3 (TNF alpha induced protein 3)
- RPN1 (ribophorin I)
- HIVEP2 (HIVEP zinc finger 2)
- TNIP1 (TNFAIP3 interacting protein 1)
- CEP250 (centrosomal protein 250)
- ABCA1 (ATP binding cassette subfamily A member 1)
- COL7A1 (collagen type VII alpha 1 chain)
- NUP58 (nucleoporin 58)
- GBE1 (1,4-alpha-glucan branching enzyme 1)
- RPS6 (ribosomal protein S6)
- YWHAZ (tyrosine 3-monooxygenase/tryptophan 5-monooxygenase activation protein zeta)
- IRS2 (insulin receptor substrate 2)
- PRRC2A (proline rich coiled-coil 2A)
- ZNF160 (zinc finger protein 160)
- TPR (translocated promoter region, nuclear basket protein)
- ARGLU1 (arginine and glutamate rich 1)
- PPP1R15B (protein phosphatase 1 regulatory subunit 15B)
- ZFP36L1 (ZFP36 like 1 zinc finger CCCH-type)
- RSRC2 (arginine and serine rich coiled-coil 2)
- YBX1 (Y-box binding protein 1)
- SHB (SH2 domain containing adaptor protein B)
- PPP1R18 (protein phosphatase 1 regulatory subunit 18)
- ANKRD33B (ankyrin repeat domain 33B)
- CXCL8 (C-X-C motif chemokine ligand 8)
- PIAS2 (protein inhibitor of activated STAT 2)
- ZNF432 (zinc finger protein 432)
- KMT2E (lysine methyltransferase 2E (inactive))
- NEDD4L (NEDD4 like E3 ubiquitin protein ligase)
- L1CAM (L1 cell adhesion molecule)
- AFF1 (ALF transcription elongation factor 1)
- SLC2A3 (solute carrier family 2 member 3)
- SPACA6 (sperm acrosome associated 6)
- MAP2K1 (mitogen-activated protein kinase kinase 1)
- UBA6 (ubiquitin like modifier activating enzyme 6)
- BRD2 (bromodomain containing 2)
- SPAG9 (sperm associated antigen 9)
- RPS17 (ribosomal protein S17)
- ACTG1 (actin gamma 1)
- EHBP1L1 (EH domain binding protein 1 like 1)
- RPS3 (ribosomal protein S3)
- RPS19 (ribosomal protein S19)
- USP36 (ubiquitin specific peptidase 36)
- ITPR3 (inositol 1,4,5-trisphosphate receptor type 3)
- MCL1 (MCL1 apoptosis regulator, BCL2 family member)
- PTMA (prothymosin alpha)
- FGFR1 (fibroblast growth factor receptor 1)
- COL5A1 (collagen type V alpha 1 chain)
- SRRM1 (serine and arginine repetitive matrix 1)
- FOXO3 (forkhead box O3)
- NFKBIZ (NFKB inhibitor zeta)
- IGFN1 (immunoglobulin like and fibronectin type III domain containing 1)
- EEF1G (eukaryotic translation elongation factor 1 gamma)
- PFKFB3 (6-phosphofructo-2-kinase/fructose-2,6-biphosphatase 3)
- STC2 (stanniocalcin 2)
- ENO2 (enolase 2)
- CNOT12 (CCR4-NOT transcription complex subunit 12)
- SF3B1 (splicing factor 3b subunit 1)
- FAM219A (family with sequence similarity 219 member A)
- SLCO4A1 (solute carrier organic anion transporter family member 4A1)

Decreased expression (100):
- NALF1 (NALCN channel auxiliary factor 1)
- HSPA5 (heat shock protein family A (Hsp70) member 5)
- ENO1 (enolase 1)
- TXNRD1 (thioredoxin reductase 1)
- GLIS3 (GLIS family zinc finger 3)
- EXT1 (exostosin glycosyltransferase 1)
- ABI3BP (ABI family member 3 binding protein)
- DLG1 (discs large MAGUK scaffold protein 1)
- PLCB4 (phospholipase C beta 4)
- ZBTB20 (zinc finger and BTB domain containing 20)
- RAI14 (retinoic acid induced 14)
- DST (dystonin)
- CANX (calnexin)
- FNDC3B (fibronectin type III domain containing 3B)
- ASPH (aspartate beta-hydroxylase)
- SAMD12 (sterile alpha motif domain containing 12)
- PDIA3 (protein disulfide isomerase family A member 3)
- ARL6IP1 (ARL6 interacting reticulophagy regulator 1)
- DIAPH3 (diaphanous related formin 3)
- UBC (ubiquitin C)
- POSTN (periostin)
- ERBIN (erbb2 interacting protein)
- AHNAK (AHNAK nucleoprotein)
- MAP1B (microtubule associated protein 1B)
- SEMA5A (semaphorin 5A)
- MAP4 (microtubule associated protein 4)
- DEK (DEK proto-oncogene)
- NF1 (neurofibromin 1)
- SBF2 (SET binding factor 2)
- TOP2A (DNA topoisomerase II alpha)
- RBMS3 (RNA binding motif single stranded interacting protein 3)
- RHOBTB3 (Rho related BTB domain containing 3)
- PARD3B (par-3 family cell polarity regulator beta)
- EIF4G3 (eukaryotic translation initiation factor 4 gamma 3)
- MT1X (metallothionein 1X)
- CDC42BPA (CDC42 binding protein kinase alpha)
- PPME1 (protein phosphatase methylesterase 1)
- PLOD2 (procollagen-lysine,2-oxoglutarate 5-dioxygenase 2)
- TENM3 (teneurin transmembrane protein 3)
- NUCKS1 (nuclear casein kinase and cyclin dependent kinase substrate 1)
- CENPF (centromere protein F)
- ZNF804A (zinc finger protein 804A)
- PTPRG (protein tyrosine phosphatase receptor type G)
- ARFGEF2 (ARF guanine nucleotide exchange factor 2)
- UGGT2 (UDP-glucose glycoprotein glucosyltransferase 2)
- SLIT2 (slit guidance ligand 2)
- PACS1 (phosphofurin acidic cluster sorting protein 1)
- IMMP2L (inner mitochondrial membrane peptidase subunit 2)
- HMGB2 (high mobility group box 2)
- DPYD (dihydropyrimidine dehydrogenase)
- SERPINE1 (serpin family E member 1)
- AKT3 (AKT serine/threonine kinase 3)
- CUL4B (cullin 4B)
- LDHA (lactate dehydrogenase A)
- IL6ST (interleukin 6 cytokine family signal transducer)
- SMURF2 (SMAD specific E3 ubiquitin protein ligase 2)
- CALM2 (calmodulin 2)
- FOXP1 (forkhead box P1)
- HEG1 (heart development protein with EGF like domains 1)
- SCD (stearoyl-CoA desaturase)
- CCBE1 (collagen and calcium binding EGF domains 1)
- SMYD3 (SET and MYND domain containing 3)
- FSTL1 (follistatin like 1)
- GNAQ (G protein subunit alpha q)
- CTSD (cathepsin D)
- SLC12A8 (solute carrier family 12 member 8)
- RAD51B (RAD51 paralog B)
- VEGFC (vascular endothelial growth factor C)
- HLA-E (major histocompatibility complex, class I, E)
- CSE1L (chromosome segregation 1 like)
- STARD13 (StAR related lipid transfer domain containing 13)
- CCND1 (cyclin D1)
- C6orf62 (chromosome 6 open reading frame 62)
- UBE2V1 (ubiquitin conjugating enzyme E2 V1)
- CDK6 (cyclin dependent kinase 6)
- PBX3 (PBX homeobox 3)
- LPP (LIM domain containing preferred translocation partner in lipoma)
- TMEM178B (transmembrane protein 178B)
- SULF1 (sulfatase 1)
- RTN3 (reticulon 3)
- COL3A1 (collagen type III alpha 1 chain)
- VMP1 (vacuole membrane protein 1)
- ASPM (assembly factor for spindle microtubules)
- STAU1 (staufen double-stranded RNA binding protein 1)
- PTPRK (protein tyrosine phosphatase receptor type K)
- NEK7 (NIMA related kinase 7)
- STAU2 (staufen double-stranded RNA binding protein 2)
- TPM1 (tropomyosin 1)
- FTL (ferritin light chain)
- HSP90AB1 (heat shock protein 90 alpha family class B member 1)
- BBX (BBX high mobility group box domain containing)
- ANKIB1 (ankyrin repeat and IBR domain containing 1)
- DDAH1 (dimethylarginine dimethylaminohydrolase 1)
- USP14 (ubiquitin specific peptidase 14)
- PARP14 (poly(ADP-ribose) polymerase family member 14)
- CD44 (CD44 molecule (IN blood group))
- FAF1 (Fas associated factor 1)
- PKP4 (plakophilin 4)
- TPX2 (TPX2 microtubule nucleation factor)
- RSRC1 (arginine and serine rich coiled-coil 1)
